Irak4 IRAK4 kinase deficient mutant mouse GSE9037 sample 1131
Mus musculus, Enrichr library Gene Perturbations from GEO

Study: GSE9037
Set type: genes differentially expressed after knockdown, knockout, mutation or overexpression of the named gene
Resource: http://www.ncbi.nlm.nih.gov/geo/

Up-regulated or higher (174):
Atf3, Rps27rt, Rps11, Akr1a1, Rpl23, Rpl14, Gm12481, Rpl26, Basp1, Rpl36, H2-L, BC094435, Scamp3, Ifi27l2a, Mpeg1, Rps15, Cd81, Rps23, Slc15a3, LOC100038947, Dhrs3, H2-D1, Rrm2, Ppia, Clec4a2,
Gm8225, Vim, Alcam, Wfdc17, Lyz2, Capg, Gm10709, LOC100504949, Rpsa, Ostm1, Cox7a2, Rpl14-ps1, Fcgr3, Ccl3, B2m, Tmsb4x, LOC630855, Cd52, Lgals1, Gapdh, Rpl24, Rpl38, Cebpa, Aldoa, Ctss,
Rplp1, Ccl9, Rnase4, Anxa1, Tcp1, F630007L15Rik, Cst3, Rpl18a, Tapbp, Rpl6, Maged2, Rpl9, Ap2m1, Rps26, Cox7a2l, Fxyd5, Rps8, Lilrb4a, Fau, Rpl35, Hmga2, Ctsz, Smpdl3a, Gm16374, Rps12-ps24,
Pcna, Rpl31-ps12, LOC100044627, Rpl13, Rpl10a, Ftl2-ps, Frmd4a, Eno1b, Plin2, Rpl32, Prickle3, Gm10335, S100a4, Clta, Sh3bgrl3, Ly6e, Stmn1, Eef1a1, Cops9, Afdn, S100a6, Ifitm3, Uqcrh, Slc38a1, Hspa5,
Folr2, Gm10269, Rps2, Ucp2, Rpl4, Mrfap1, Cyba, Rpl10, Rps25, Rpl17, Lgals3, S100a8, Rplp2, Rpl19, Fos, Rpl23a, Hspa8, Cox6b1, Rack1, Atp5mj, Atp5mf, Ndufa3, Rps29, Cd14, Ubb-ps,
Dusp1, Rps12, Crip1, Srgn, Clec4d, Rps18-ps6, St3gal5, Ifi30, Lyz1, Pdpn, Rpl35a, Lamp1, Pmp22, Ndufa13, Rpl17-ps10, Ifitm6, Rps17, Daglb, B4galt1, Uba52, Rps5, Cntd1, Rpl28, Gm12508, Ptma,
Hprt1, Fen1, Alox5ap, S100a11, Rps24, GM19586, Gm11847, Stap1, Egr2, Emp3, Rpl27a, P2ry6, Rpl37a, Rps6-ps4, Rps7, Rpl13a, Rpl36a, Gm7536, Gm10268, Prr13, Npy, Ehd4, Ifi44, LOC100503055

Down-regulated or lower (426):
Pgd H2bc4 Cd36 Ikbip Mansc1 Eif4a2 Cpeb2 Osbpl8 Acbd5 Gm13430 Cggbp1 Sumf1 Lyrm4 Ubald2 Ddx21 Tpi1 Vasp Myl12a STXBP3A Hnrnpr Krr1 Wtap Sparc Sfxn3 Ms4a6d
Dstn Yaf2 AI607873 Frrs1 Arl8b Antxr1 Gm5643 E430010N07Rik Rap1b Gm13363 Cpe BC005537 Hsp90aa1 Katnbl1 Senp3 Ptgr1 Gja1 Pan3 Map3k12 Adam23 Qki Ndufb6 Ptpn12 Fat1 Fam120aos
Gm6402 Klf6 Ubc D10Ertd709e Il2rg Dync1i2 Pcnp Vps35 Cog3 Hnrnpk Gm14434 Cndp2 Bach1 Cpne1 LOC100048552 Ptprc Uqcrb Shtn1 Mat2a 1700123O20Rik Rheb Rbm3 Cyp20a1 Nars1 Zbtb18
Nono Tmx3 Soat1 Phldb2 Atf4 Pkm Gns Dhcr7 Ppp2r1a Sdc4 Efhd2 Mt2 Gcnt1 Rrn3 Zfp518a Rbbp7 Rasgef1b Cers6 Atf1 Mrc1 Lsm14b Nek7 Dazap2 Map3k1 Tmbim1
Abcg1 Atf5 Klf10 Lrrc58 Smndc1 Rrs1 Fubp3 Rgs19 Cyp1b1 Cox5a Scd2 Slc7a1 Prdx1 Idh1 Gnai3 Jdp2 Akr1b1 Cav1 Flcn Sdhd Id2 Gm4076 Mtmr6 Ciao2a Vgll3
Nceh1 Septin7 Cep170 Zfp422 LHFP Ddx17 Man1c1 Gm8203 Gpc1 D030056L22Rik Prkar2b Tgfbi Psma5 Pfn2 C1d Atp5mk Bsdc1 Clec4n Bgn Vkorc1l1 Ctbp1 Cnn3 Cdkn1b Rhoc Fyb1
Zbtb11 Lamtor3 Gstm2 Sf3b1 Cycs Nudcd2 Fnip2 Lsm14a Rpl39 Eif3f Tbc1d9 Twf2 Dusp22 Txn1 Tmem87a Tpm4 Mcl1 3110073H01Rik Mgst1 Rps27a Gm19579 H3f5 Ampd3 H2ac25 Lratd2
Hnrnph1 Limd1 Hnrnpa3 Grem1 Uba2 Rab6a Cers2 Nfe2l1 Acod1 Ell2 Col1a1 Herpud2 Msrb3 Akap12 Calm1 H1f2 Dse Ralb Mtpn Golga7 Ifrd1 Mrpl11 Zranb2 Adam10 Cbx3
Ifi202b Pf4 Eea1 Cald1 Actr3 Snx10 Cyb5a B4galt6 Flvcr1 Trappc8 Polr3gl Cmtm6 Lrrc40 Ythdf3 Hmox1 Tmub2 3930401B19Rik Naa50 C1rb Kpnb1 Ddx5 Ccn2 Eif5a Pgrmc1 Cfl2
Gyg1 Grsf1 AI503316 Atp6v0c Cep20 Fli1 Mzt1 Mfge8 Zfp317 H2az1 Emp1 Atp5f1b Abracl Neat1 Srsf5 A130040M12Rik Smg7 Secisbp2l Xist Anxa4 Nbdy Sqstm1 Dram2 Wsb1 Atp7a
Rhoq Coq8a Paics Dnajb9 Fbxo22 Slc39a1 Vapa Mff Dhx15 Eif1a Atp2b1 Ppip5k2 Tmem176b Lamp2 Rbms1 GM3601 Cdh11 Snx17 Serpine2 GM19420 Eif4g2 Tmem123 Ackr4 Rdx Mylk
Cd274 Ccl5 Ergic2 Morf4l2 Cpeb4 Taldo1 Hadh Acta2 Mettl9 Ube2w Ugdh B4galt7 C3 Pds5a Srp14 Caap1 Cadm1 Cnbp Slfnlnc Pdgfa Ptp4a2 Tm9sf2 Slc25a24 Vdac3 Ythdc1
Lcn2 Cflar Ddx3y Gstm1 Casp8ap2 Scpep1 Rpl22l1 Fscn1 Commd3 Hnrnpa2b1 BC031181 Ptges3 Cxcr4 Nrp1 Sos2 Hapstr1 Slc38a6 Plcb3 Fnip1 Vat1 Tma7 Ly75 Cd200r4 Ssr3 Adgrl2
Ptgs2 Hnrnph2 Ywhaz Hivep1 Aggf1 Palld Txnip Capza1 BC028454 Tmed10 Ndufa12 Lox Cnn2 Vbp1 Eif4a1 Zfp26 Cat Psmb7 Pdcl Saa3 Ap3s1 LOC100504952 GM20309 Heca Fam76b
Tomm20 LOC100505062 Lamtor5 Ywhaq Thbd Slc36a4 Psmc4 Tpm2 Eno2 Ppp1cb Fbxo11 Dpy19l1 Klhl2 Dtx3l Isg20l2 Tstd2 Oaz1 Esyt2 Pkd2 Dmxl2 Pnrc2 Psap Ltbp2 Tnpo1 Errfi1
Pnisr Rere Dennd4a Exoc5 B230337E12Rik Brk1 Colec12 Tmem230 Fst Pdk4 Insig1 Prl2c2 Gsto1 Casp1 Bcl6 Ggh Cpt1a Uprt Larp4 Thbs1 Degs1 Eif2s3y Morf4l1-ps1 Nlrc5 Sh3bgrl
Slc25a46 Zfp263 Trp53inp1 Cstf2t Ugt1a10 Acsl4 G6pdx Mfsd1 Marcks Chsy1 Ms4a7 Retreg1 Eef1b2 Yipf4 Malat1 Itpripl2 Dnmt1 Ran Xpnpep1 Vcl Tsc22d2 Pls3 Mex3c Btg1 Csnk1a1
Ensa
